Organism: Homo sapiens
Source: Enrichr library LINCS L1000 Chem Pert
Set type: genes differentially expressed after treatment with a drug or compound
Resource: https://clue.io/

Up-regulated or higher (124):
- ADORA2B (adenosine A2b receptor)
- ADRB2 (adrenoceptor beta 2)
- AKAP8L (A-kinase anchoring protein 8 like)
- AMIGO2 (adhesion molecule with Ig like domain 2)
- AMPD3 (adenosine monophosphate deaminase 3)
- ANXA5 (annexin A5)
- ATF3 (activating transcription factor 3)
- ATF5 (activating transcription factor 5)
- BAMBI (BMP and activin membrane bound inhibitor)
- BHLHE40 (basic helix-loop-helix family member e40)
- BTG2 (BTG anti-proliferation factor 2)
- CADM1 (cell adhesion molecule 1)
- CCL20 (C-C motif chemokine ligand 20)
- CCL5 (C-C motif chemokine ligand 5)
- CCN1 (cellular communication network factor 1)
- CCN2 (cellular communication network factor 2)
- CD55 (CD55 molecule (Cromer blood group))
- CD9 (CD9 molecule)
- CDKN1A (cyclin dependent kinase inhibitor 1A)
- CEBPD (CCAAT enhancer binding protein delta)
- CEMIP (cell migration inducing hyaluronidase 1)
- CEMIP2 (cell migration inducing hyaluronidase 2)
- CHI3L1 (chitinase 3 like 1)
- CHN2 (chimerin 2)
- CLU (clusterin)
- CPM (carboxypeptidase M)
- CXCL10 (C-X-C motif chemokine ligand 10)
- CXCL11 (C-X-C motif chemokine ligand 11)
- CYB5R2 (cytochrome b5 reductase 2)
- CYP1A1 (cytochrome P450 family 1 subfamily A member 1)
- CYTH1 (cytohesin 1)
- DLX2 (distal-less homeobox 2)
- DPYSL2 (dihydropyrimidinase like 2)
- DSE (dermatan sulfate epimerase)
- DUSP1 (dual specificity phosphatase 1)
- EGR1 (early growth response 1)
- EGR2 (early growth response 2)
- EIF5A (eukaryotic translation initiation factor 5A)
- EMX2 (empty spiracles homeobox 2)
- ETS2 (ETS proto-oncogene 2, transcription factor)
- F3 (coagulation factor III, tissue factor)
- FBLN1 (fibulin 1)
- FHL2 (four and a half LIM domains 2)
- FOS (Fos proto-oncogene, AP-1 transcription factor subunit)
- GADD45A (growth arrest and DNA damage inducible alpha)
- GBE1 (1,4-alpha-glucan branching enzyme 1)
- GBP1 (guanylate binding protein 1)
- GLRX (glutaredoxin)
- GSDME (gasdermin E)
- H2BC12 (H2B clustered histone 12)
- H2BC5 (H2B clustered histone 5)
- HGF (hepatocyte growth factor)
- HLA-B (major histocompatibility complex, class I, B)
- HLA-C (major histocompatibility complex, class I, C)
- HLA-F (major histocompatibility complex, class I, F)
- HPGD (15-hydroxyprostaglandin dehydrogenase)
- HRH1 (histamine receptor H1)
- ICAM1 (intercellular adhesion molecule 1)
- IDO1 (indoleamine 2,3-dioxygenase 1)
- IER5 (immediate early response 5)
- IFI16 (interferon gamma inducible protein 16)
- IFI27 (interferon alpha inducible protein 27)
- IGFBP2 (insulin like growth factor binding protein 2)
- IGFBP3 (insulin like growth factor binding protein 3)
- IGHM (immunoglobulin heavy constant mu)
- IL18 (interleukin 18)
- IL32 (interleukin 32)
- ISG20 (interferon stimulated exonuclease gene 20)
- ITM2C (integral membrane protein 2C)
- JAG1 (jagged canonical Notch ligand 1)
- JUN (Jun proto-oncogene, AP-1 transcription factor subunit)
- KLF11 (KLF transcription factor 11)
- LAMB3 (laminin subunit beta 3)
- LAMC2 (laminin subunit gamma 2)
- LAMP3 (lysosome associated membrane protein 3)
- LOC728855
- LPXN (leupaxin)
- MAFF (MAF bZIP transcription factor F)
- MLLT11 (MLLT11 transcription factor 7 cofactor)
- MMP9 (matrix metallopeptidase 9)
- MTSS1 (MTSS I-BAR domain containing 1)
- NCF2 (neutrophil cytosolic factor 2)
- NFKB2 (nuclear factor kappa B subunit 2)
- NR4A3 (nuclear receptor subfamily 4 group A member 3)
- NRIP3 (nuclear receptor interacting protein 3)
- PALLD (palladin, cytoskeletal associated protein)
- PDE4A (phosphodiesterase 4A)
- PDGFA (platelet derived growth factor subunit A)
- PDGFRA (platelet derived growth factor receptor alpha)
- PEG3 (paternally expressed 3)
- PLTP (phospholipid transfer protein)
- PNMA2 (PNMA family member 2)
- PSMB8 (proteasome 20S subunit beta 8)
- PSMB9 (proteasome 20S subunit beta 9)
- PTN (pleiotrophin)
- PUDP (pseudouridine 5'-phosphatase)
- RASGRP1 (RAS guanyl releasing protein 1)
- RBKS (ribokinase)
- RCAN1 (regulator of calcineurin 1)
- RFTN1 (raftlin, lipid raft linker 1)
- SDC4 (syndecan 4)
- SLC2A3 (solute carrier family 2 member 3)
- SLC43A3 (solute carrier family 43 member 3)
- SLCO4A1 (solute carrier organic anion transporter family member 4A1)
- SMAD3 (SMAD family member 3)
- SNAI2 (snail family transcriptional repressor 2)
- SOD2 (superoxide dismutase 2)
- TACSTD2 (tumor associated calcium signal transducer 2)
- TAP1 (transporter 1, ATP binding cassette subfamily B member)
- TBX3 (T-box transcription factor 3)
- TCIM (transcriptional and immune response regulator)
- TIMP1 (TIMP metallopeptidase inhibitor 1)
- TKTL1 (transketolase like 1)
- TNFAIP8 (TNF alpha induced protein 8)
- TNS3 (tensin 3)
- TPBG (trophoblast glycoprotein)
- TSPAN3 (tetraspanin 3)
- TUBB2B (tubulin beta 2B class IIb)
- TUBB6 (tubulin beta 6 class V)
- TUFT1 (tuftelin 1)
- TXNIP (thioredoxin interacting protein)
- USP11 (ubiquitin specific peptidase 11)
- WFDC2 (WAP four-disulfide core domain 2)
- XIST (X inactive specific transcript)

Down-regulated or lower (94):
- KIF20A (kinesin family member 20A)
- PYCR1 (pyrroline-5-carboxylate reductase 1)
- AMFR (autocrine motility factor receptor)
- DCK (deoxycytidine kinase)
- CYTL1 (cytokine like 1)
- RGS5 (regulator of G protein signaling 5)
- SCGB2A2 (secretoglobin family 2A member 2)
- CCNF (cyclin F)
- TTC3 (tetratricopeptide repeat domain 3)
- AKR1B10 (aldo-keto reductase family 1 member B10)
- STK17B (serine/threonine kinase 17b)
- PRC1 (protein regulator of cytokinesis 1)
- PROM1 (prominin 1)
- AHNAK (AHNAK nucleoprotein)
- VDAC1 (voltage dependent anion channel 1)
- AKT1 (AKT serine/threonine kinase 1)
- PAFAH1B3 (platelet activating factor acetylhydrolase 1b catalytic subunit 3)
- HMGCS1 (3-hydroxy-3-methylglutaryl-CoA synthase 1)
- ECD (ecdysoneless cell cycle regulator)
- PIP (prolactin induced protein)
- HBB (hemoglobin subunit beta)
- RGS4 (regulator of G protein signaling 4)
- KDM5D (lysine demethylase 5D)
- NTS (neurotensin)
- IGL (immunoglobulin lambda locus)
- DNAJB1 (DnaJ heat shock protein family (Hsp40) member B1)
- RPS4Y1 (ribosomal protein S4 Y-linked 1)
- TGFB3 (transforming growth factor beta 3)
- GNPDA1 (glucosamine-6-phosphate deaminase 1)
- FASN (fatty acid synthase)
- GALNT10 (polypeptide N-acetylgalactosaminyltransferase 10)
- GALNT7 (polypeptide N-acetylgalactosaminyltransferase 7)
- TSPAN4 (tetraspanin 4)
- SELENOW (selenoprotein W)
- PAPSS2 (3'-phosphoadenosine 5'-phosphosulfate synthase 2)
- ADD3 (adducin 3)
- JAG2 (jagged canonical Notch ligand 2)
- GLOD4 (glyoxalase domain containing 4)
- HADH (hydroxyacyl-CoA dehydrogenase)
- NR2F2 (nuclear receptor subfamily 2 group F member 2)
- JCHAIN (joining chain of multimeric IgA and IgM)
- GFUS (GDP-L-fucose synthase)
- COBLL1 (cordon-bleu WH2 repeat protein like 1)
- ATP6V0E2 (ATPase H+ transporting V0 subunit e2)
- CYP1B1 (cytochrome P450 family 1 subfamily B member 1)
- CPT1A (carnitine palmitoyltransferase 1A)
- TNIK (TRAF2 and NCK interacting kinase)
- PWP1 (PWP1 homolog, endonuclein)
- BRD7 (bromodomain containing 7)
- CRIP2 (cysteine rich protein 2)
- CD36 (CD36 molecule (CD36 blood group))
- AMMECR1 (AMMECR nuclear protein 1)
- CHEK2 (checkpoint kinase 2)
- TARP (TCR gamma alternate reading frame protein)
- STEAP1 (STEAP family member 1)
- SELL (selectin L)
- VTCN1 (V-set domain containing T cell activation inhibitor 1)
- ABCC4 (ATP binding cassette subfamily C member 4 (PEL blood group))
- SCD (stearoyl-CoA desaturase)
- CRYM (crystallin mu)
- DCXR (dicarbonyl and L-xylulose reductase)
- EPRS1 (glutamyl-prolyl-tRNA synthetase 1)
- MGP (matrix Gla protein)
- SPTLC2 (serine palmitoyltransferase long chain base subunit 2)
- RBM47 (RNA binding motif protein 47)
- VCAN (versican)
- WASF2 (WASP family member 2)
- MTA1 (metastasis associated 1)
- PLK1 (polo like kinase 1)
- PEBP1 (phosphatidylethanolamine binding protein 1)
- CA2 (carbonic anhydrase 2)
- EIF1AY (eukaryotic translation initiation factor 1A Y-linked)
- TMEM123 (transmembrane protein 123)
- NPDC1 (neural proliferation, differentiation and control 1)
- NDUFA3 (NADH:ubiquinone oxidoreductase subunit A3)
- PCBD1 (pterin-4 alpha-carbinolamine dehydratase 1)
- SPDEF (SAM pointed domain containing ETS transcription factor)
- DAG1 (dystroglycan 1)
- CENPF (centromere protein F)
- LYPLA1 (lysophospholipase 1)
- XBP1 (X-box binding protein 1)
- SLC4A4 (solute carrier family 4 member 4)
- JPT2 (Jupiter microtubule associated homolog 2)
- ASPM (assembly factor for spindle microtubules)
- TPD52L1 (TPD52 like 1)
- ARNT2 (aryl hydrocarbon receptor nuclear translocator 2)
- NME4 (NME/NM23 nucleoside diphosphate kinase 4)
- TM9SF3 (transmembrane 9 superfamily member 3)
- CXCL12 (C-X-C motif chemokine ligand 12)
- HMGCS2 (3-hydroxy-3-methylglutaryl-CoA synthase 2)
- MELK (maternal embryonic leucine zipper kinase)
- DDX3Y (DEAD-box helicase 3 Y-linked)
- NELL2 (neural EGFL like 2)
- HSPA1A (heat shock protein family A (Hsp70) member 1A)

Set: LJP006 SKBR3 24H-mitoxantrone-1.11
